# LJP005 MCF10A 24H-XMD16-144-3.33

Organism: Homo sapiens
Source: Enrichr library LINCS L1000 Chem Pert
Set type: genes differentially expressed after treatment with a drug or compound
Resource: https://clue.io/

Up-regulated or higher (107):
- ADIRF (adipogenesis regulatory factor)
- AKR1B10 (aldo-keto reductase family 1 member B10)
- AREG (amphiregulin)
- ARMCX2 (armadillo repeat containing X-linked 2)
- ASMTL (acetylserotonin O-methyltransferase like)
- ATP10A (ATPase phospholipid transporting 10A (putative))
- AVPI1 (arginine vasopressin induced 1)
- BBLN (bublin coiled coil protein)
- BNIP3L (BCL2 interacting protein 3 like)
- BST2 (bone marrow stromal cell antigen 2)
- C14orf132 (chromosome 14 open reading frame 132)
- CARMIL1 (capping protein regulator and myosin 1 linker 1)
- CCDC85B (coiled-coil domain containing 85B)
- CCPG1 (cell cycle progression 1)
- CDKN1A (cyclin dependent kinase inhibitor 1A)
- CEMIP2 (cell migration inducing hyaluronidase 2)
- CLDN10 (claudin 10)
- CLDN5 (claudin 5)
- CRIP1 (cysteine rich protein 1)
- CXADR (CXADR cell adhesion molecule)
- DDX3Y (DEAD-box helicase 3 Y-linked)
- DNAJB6 (DnaJ heat shock protein family (Hsp40) member B6)
- EEF1A2 (eukaryotic translation elongation factor 1 alpha 2)
- EGR3 (early growth response 3)
- EPB41L4B (erythrocyte membrane protein band 4.1 like 4B)
- EZR (ezrin)
- FABP4 (fatty acid binding protein 4)
- FAM50A (family with sequence similarity 50 member A)
- FOSB (FosB proto-oncogene, AP-1 transcription factor subunit)
- G6PD (glucose-6-phosphate dehydrogenase)
- GALC (galactosylceramidase)
- GDF15 (growth differentiation factor 15)
- GLRX (glutaredoxin)
- GM2A (ganglioside GM2 activator)
- GPX2 (glutathione peroxidase 2)
- GSN (gelsolin)
- GSTM3 (glutathione S-transferase mu 3)
- H1-2 (H1.2 linker histone, cluster member)
- H2AC6 (H2A clustered histone 6)
- H2BC12 (H2B clustered histone 12)
- H2BC12L (H2B clustered histone 12 like)
- H2BC5 (H2B clustered histone 5)
- H2BC6 (H2B clustered histone 6)
- H2BC7 (H2B clustered histone 7)
- H2BC9 (H2B clustered histone 9)
- HES1 (hes family bHLH transcription factor 1)
- IDS (iduronate 2-sulfatase)
- IFI27 (interferon alpha inducible protein 27)
- IFI44L (interferon induced protein 44 like)
- IFI6 (interferon alpha inducible protein 6)
- INSR (insulin receptor)
- ISG15 (ISG15 ubiquitin like modifier)
- ISG20 (interferon stimulated exonuclease gene 20)
- ITGA3 (integrin subunit alpha 3)
- KCNN4 (potassium calcium-activated channel subfamily N member 4)
- KDM5B (lysine demethylase 5B)
- KIF2C (kinesin family member 2C)
- KRT23 (keratin 23)
- LAGE3 (L antigen family member 3)
- LAMP2 (lysosome associated membrane protein 2)
- LXN (latexin)
- LY96 (lymphocyte antigen 96)
- MAGED2 (MAGE family member D2)
- MAP4K4 (mitogen-activated protein kinase kinase kinase kinase 4)
- MGLL (monoglyceride lipase)
- MINDY1 (MINDY lysine 48 deubiquitinase 1)
- MKNK2 (MAPK interacting serine/threonine kinase 2)
- MX1 (MX dynamin like GTPase 1)
- NR4A1 (nuclear receptor subfamily 4 group A member 1)
- NR4A2 (nuclear receptor subfamily 4 group A member 2)
- NR4A3 (nuclear receptor subfamily 4 group A member 3)
- OSBPL10 (oxysterol binding protein like 10)
- PAEP (progestagen associated endometrial protein)
- PEG10 (paternally expressed 10)
- PHLDA2 (pleckstrin homology like domain family A member 2)
- PRAF2 (PRA1 domain family member 2)
- RBP4 (retinol binding protein 4)
- RCOR1 (REST corepressor 1)
- RHOF (ras homolog family member F, filopodia associated)
- RPS4Y1 (ribosomal protein S4 Y-linked 1)
- RPS6KA2 (ribosomal protein S6 kinase A2)
- S100A4 (S100 calcium binding protein A4)
- SCNN1A (sodium channel epithelial 1 subunit alpha)
- SELENBP1 (selenium binding protein 1)
- SELENOP (selenoprotein P)
- SERPINB1 (serpin family B member 1)
- SH3BGRL (SH3 domain binding glutamate rich protein like)
- SHANK2 (SH3 and multiple ankyrin repeat domains 2)
- SHC1 (SHC adaptor protein 1)
- SIK1 (salt inducible kinase 1)
- SOX9 (SRY-box transcription factor 9)
- SPTSSA (serine palmitoyltransferase small subunit A)
- SQOR (sulfide quinone oxidoreductase)
- SST (somatostatin)
- ST6GAL1 (ST6 beta-galactoside alpha-2,6-sialyltransferase 1)
- STXBP1 (syntaxin binding protein 1)
- SULF1 (sulfatase 1)
- TCIM (transcriptional and immune response regulator)
- TM4SF1 (transmembrane 4 L six family member 1)
- TMEM135 (transmembrane protein 135)
- TMEM45A (transmembrane protein 45A)
- TOX3 (TOX high mobility group box family member 3)
- TRIM8 (tripartite motif containing 8)
- UCP2 (uncoupling protein 2)
- VAT1 (vesicle amine transport 1)
- WASHC4 (WASH complex subunit 4)
- ZMIZ1 (zinc finger MIZ-type containing 1)

Down-regulated or lower (81):
EIF4A1, CDC25A, SPRY2, CCND2, HMGB1, SKP2, CSTA, SERPINB2, SUV39H1, NDRG2, DBF4, KRT5, PRIM1, USP1, ELANE, RFC3, CDH2, AZU1, CHEK2, RFC2, BLMH, PSMB9, MCAM, IGFBP2, B4GALT5,
PARP2, CDK1, SRSF7, CCL19, TMEM97, EXOSC8, GINS2, GLUL, F3, YKT6, CSE1L, ZIC1, CENPN, SNRPD1, FEN1, SLC1A3, ZWINT, TDO2, NUP85, PPIF, PEA15, HMGB2, ANP32E, MAD2L1, SPC25,
MMP7, MYBL2, VRK1, PPIE, GINS1, CXCL3, WT1, POLE2, HS3ST1, HNRNPH3, FABP7, IFRD2, MAFB, NIBAN1, PSRC1, LMNB1, RAD51, CCNA2, PSMB8, NRN1, TRIP13, ZNF22, LTF, TIPIN, GABBR2,
MCM10, SRSF6, ANXA1, CLU, DSCC1, UBE2C
